# K562 WHI-P154 10NM 24H

Organism: Homo sapiens
Source: Enrichr library Sciplex Drug Perturbation Signatures 2025
Set type: genes differentially expressed after treatment with a drug or compound
Resource: https://jaspar.elixir.no/

Up-regulated or higher (497):
ABHD2, ABI2, ACACA, ACBD6, ACSM3, ACTG1, ADGRB3, AFDN, AGFG1, AGPAT5, AHCTF1, AIG1, AKAP8L, AKAP9, ALDH1A1, ALDOC, ALG6, ALKBH5, AMOTL1, ANAPC1, ANAPC7, ANK1, ANKMY2, ANKRD11, ANKRD12,
ANKS6, ANP32A, APOE, AQR, ARFGEF1, ARHGAP5, ARHGAP6, ARID3A, ARID4B, ARLN, ARMC8, ARTN, ASXL1, ASXL2, ATF5, ATF7IP2, ATL2, ATP11A, ATP5F1B, ATP6V0B, AUH, AZIN1, BABAM2, BACH2, BCL7A,
BCL7C, BCOR, BCR, BPTF, BRAF, BRD4, BRWD1, BTNL9, CA12, CALR, CALU, CAMKMT, CANX, CAPN2, CBL, CCDC125, CCDC32, CCDC47, CCDC88A, CCT5, CD151, CD320, CD53, CD63, CD70,
CDC42BPB, CDC73, CEP120, CES2, CFLAR, CHCHD2, CHCHD6, CHD7, CHFR, CHMP4B, CIRSR, CLASP2, CLIC1, CLIC2, CLIP2, CLN8, CLTC, CMC4, CMIP, CNOT7, CNTN5, COG7, COPB1, CPEB1, CPEB4,
CPPED1, CPQ, CREB1, CREB3L2, CTCFL, CYB5B, DARS1, DBF4, DDIT4, DENND1A, DENND5B, DEPDC1B, DFFA, DGCR2, DHCR7, DHRS3, DHX32, DLG1, DMAC2L, DNAJC6, DNPEP, DSCAM, DST, DYNC1H1, DYRK1A,
ECD, ECE1, EIF2AK3, EIF2B4, EIF3B, EIF3E, EIF3K, EIF4B, EIF4G2, ELAPOR2, ELP4, EMC1, ENO1, ENOSF1, EPB41, EPRS1, ERBIN, ERC1, ESYT2, EYA3, FAF2, FAM171A1, FAM193B, FANCA, FARS2,
FASN, FAU, FGD6, FHIP1B, FLOT1, FRMD8, FXYD5, G3BP2, GALK2, GAPDH, GMDS, GNB1, GOPC, GORASP2, GPATCH8, GPHRA, GRB10, GRB2, GSE1, GSR, GTF2H3, H2BC15, H3C4, HACD3, HADHB,
HBS1L, HDAC2, HERC4, HIP1, HMGB2, HMGCS1, HNRNPM, HNRNPR, HOOK3, HPRT1, HSP90AB1, HSP90B1, HSPG2, HUWE1, IGF2BP1, IGF2BP2, IGF2BP3, IGSF1, INVS, IQGAP1, IRF3, ITGA5, ITGB1, KANSL3, KAT6A,
KATNBL1, KAZN, KCNC3, KDM2A, KDM5C, KIF5B, KIFC3, KLHL22, KPNA4, KSR1, LAMP1, LAMP2, LARP4B, LDLR, LETMD1, LMAN1, LMNA, LMNB1, LOC112694756, LONP1, LRP1B, LRPPRC, LSR, LUC7L, LYPLA1,
M6PR, MAML1, MAN1A1, MAP4, MAP7D3, MAPK14, MAPK6, MAPRE3, MARCHF6, MARCHF8, MARK2, MAST2, MCAM, MCM7, MED15, MEF2C, MEIOB, MICAL3, MKRN1, MLLT10, MPG, MPHOSPH8, MRPL13, MRPL14, MTDH,
MTG2, MTPN, MTREX, MUSK, MYADM, MYO18B, MYO3B, MYO9B, MZT2B, NAV1, NBAS, NCOA2, NCOA7, NCOR2, NECTIN2, NEMF, NHERF1, NKTR, NLK, NMU, NONO, NPC1, NR2F2, NT5C3A, NUCKS1,
NUDC, NUDT19, NUP160, NUP62, OGFOD1, OSBPL8, P2RX1, PARD3, PCGF6, PCMT1, PCYOX1, PDIA4, PDSS2, PFKFB4, PFKP, PLCB1, PLCL1, PLD3, PLEC, PLEKHB2, PLOD3, PMEPA1, PMM2, PNISR, POFUT3,
POGLUT3, POLR3C, PPARGC1B, PPIG, PPM1B, PPP1R12B, PPP6R3, PPTC7, PRKAR2A, PRKCB, PRKDC, PRKRIP1, PSMD5, PSMD7, PSME4, PTAR1, PTGES2, PTK2, PTPN4, PTPN7, PTPRS, PUM1, R3HDM2, RAB11FIP1, RAB1A,
RAB27B, RAB3GAP2, RAPGEF1, RASSF3, RBMX, RCC1, REEP5, RFESD, RHAG, RHOBTB3, RHOG, RIMKLB, RIOK3, RIPOR3, RLF, RNF130, RO60, RPL13A, RPL18, RPL19, RPL29, RPL32, RPL35A, RPL37A, RPLP1,
RPN2, RPS16, RPS2, RPS27A, RPS3, RPS6KA3, RPS8, RRP7A, RSL1D1, RTN4, SAPCD2, SATB2, SCAF8, SCAMP3, SCARB1, SCARB2, SCD, SCFD2, SCMH1, SDHB, SEC24B, SEC31A, SENP5, SERP1, SET,
SETD2, SF3B2, SFPQ, SFTPA2, SH3GL1, SIRAL2, SLC19A1, SLC20A1, SLC25A12, SLC25A17, SLC2A13, SLC33A1, SLC35B4, SLC38A1, SLC38A2, SLC39A11, SLC66A1, SLC6A8, SLC7A1, SMAD2, SMARCA4, SMARCC1, SMG1, SNRPA, SNRPB,
SNRPD2, SNX4, SNX9, SORCS1, SOX5, SPAG9, SPG11, SPIDR, SPRED2, SRGN, SRP54, SRRM1, SRRM2, SSBP2, SSH1, SSR2, ST6GAL1, STAT3, STIL, STK24, STK40, SUGP2, SYNGAP1, TAF15, TAF3,
TAOK3, TARS1, TCF20, TESC, TFCP2, TGFBR1, TGOLN2, THOC2, TIAM2, TLK1, TMBIM6, TMED7, TMEM161A, TMEM165, TMEM245, TNFRSF1B, TNRC18, TOP6BL, TOR1AIP1, TP53, TP53RK, TPR, TRIP12, TRIT1, TRPC1,
TRRAP, TSC22D1, TSPAN5, TTC28, TTC7B, TUBGCP5, TXLNA, TXNIP, TYMS, UBA1, UBC, UBE2D2, UBE4B, UBQLN1, UBR2, UGGT1, UNC13D, USP1, USP34, USP54, USP9X, VPS50, VPS54, VPS72, WASF2,
WDR13, WDR47, WDR59, WDR76, WDR89, WDSUB1, WDTC1, XIAP, XKR3, XPO1, YARS1, YEATS2, YIF1B, YTHDF3, YWHAB, ZBTB20, ZBTB43, ZC3H18, ZHX1, ZKSCAN1, ZNF638, ZNF800

Down-regulated or lower (500):
RHEB, MKI67, CHML, IDE, GNPAT, HS2ST1, KRI1, PKN2, ZMYM4, ZFC3H1, MRS2, SSBP3, CHD9, RNF2, SCAI, MBOAT7, RIC8B, ARHGAP11B, FANCI, ZNF124, PPP4R1, CCT4, CADM2, R3HDM1, NFIA,
LATS1, TCERG1, SNX25, PTPRJ, TMED5, CALN1, ZER1, SAMSN1, CRADD, TOP1, RAD17, CASK, CNKSR3, TBC1D5, EHMT1, WDR26, ZNF273, SNX29, AXIN1, LYRM4, CPAP, KCNH2, UVRAG, SS18L1, LTN1,
TTF2, LIN54, CDK13, TRAPPC12, TAPBP, CPED1, UBE2K, TFPI, HM13, LTBP1, USP45, PHACTR4, PRKCSH, ADAMTS3, ZNF562, GLUL, CBX1, GLYR1, ICE2, TMCO1, TMCC1, H2AZ2, SAFB2, MOB1B, ATMIN,
TMOD1, FKBP15, DCAF7, QRSL1, E2F3, ESCO1, ACBD3, ITPRIP, GDA, KPNA6, CDCA8, MFAP1, CSTPP1, KANSL1, GABPB1, SMAP2, ARID4A, CD2AP, UBE2Z, ABO, SUMF2, FRYL, SMC3, TCF12, TANGO2,
SEC14L1, SMIM44, PTMA, ITPR1, ATP13A3, UBR1, ARHGEF12, AP2B1, JARID2, VAPA, ATG2B, COA1, IL17RA, NSD1, KIF13A, GABRG3, DAG1, CCDC138, POM121C, CREBBP, RALGAPA1, NDUFS1, PDCD11, CLASP1, TRAF3,
FBXL13, HBG2, ECPAS, ZNF609, FBXW7, STAU2, NFATC2IP, CORO2A, AGO2, STXBP4, LEMD3, MTA3, ZNF766, SYNCRIP, TYK2, ITFG1, EIF3H, UBE2L3, PDPK1, RHOT1, KLHDC4, STXBP5, TTC17, ATXN10, DYNC2I1,
DHX9, VPS8, LARP1B, ZMYND8, RABGAP1L, KRT8, PRKD3, KCNK1, PRKAA1, LRBA, UGGT2, NAA25, MAP2K1, PBK, SETX, RPL15, TMEM63B, DIDO1, RPL22, NUMA1, MRPS21, NDUFS4, UBAP1, KMT2A, TENT2,
DIP2A, MMS19, ST3GAL3, PGK1, PIK3CB, NUP107, AOPEP, PHF19, ZC3HAV1, MOB3B, CCAR1, TP53BP2, TTC3, ZNF207, GTF2E2, PSMA1, LIN28B, MSI2, MAP4K4, FTO, NSRP1, VKORC1L1, FOXK1, PTPN12, TMLHE,
TRIM56, ENPP3, HIPK2, SPOP, XPO7, KNL1, SLC25A13, MICU1, MND1, CDYL, GFPT1, ARHGAP35, IMMP2L, PCM1, PIAS2, SLC71A2, FDFT1, PDE4DIP, NSD3, ABL1, ZC3H4, VPS13B, MLXIP, CHST11, PRPF40A,
NUP210, MAP1B, SELENOI, HNRNPA1, COPA, SLC6A6, NFIX, VDAC1, PDE3B, MIMS1, RUNX1, GTF3C2, TNIK, CEP152, TBC1D32, DHX29, MMS22L, ZNF804A, GLRX3, TRAK1, RIC1, CS, IPO11, BMPR1A, GABRE,
TAF7, SZRD1, MDM2, TUT4, CDC42BPA, RABEPK, RERE, NUSAP1, NRDC, NOL10, PIP4K2A, KIF2C, CDK6, ACTN4, PACRGL, MRRF, ABHD3, AHCYL1, BRCA1, MARK3, RNF24, NALF1, SCLT1, TTC1, MAML3,
CNOT10, STAU1, ACO2, RNF40, XRCC4, TNPO1, SEPTIN11, TBC1D4, TRAPPC10, TRPS1, AKR1A1, XPO4, CCDC91, FBXO42, HOMER1, DCHS2, UBA6, FAM13B, AP3D1, PCSK7, MAP7, SLC7A11, SCAND3, TSLIG1, AP3B1,
ADCY8, RCSD1, USP15, RPL35, EXT1, IARS1, SLC25A21, TCP1, USP48, UQCRH, SPTA1, RFX7, DGLUCY, TRAPPC8, RELN, CSNK1G2, BNIP3L, POLR1B, ABCA3, CFAP251, ARL15, TRPC4AP, PPM1G, MTR, VPS35L,
KIDINS220, DCAKD, KNOP1, RBBP5, ST8SIA6, HNRNPU, TOP2A, COMT, HS3ST3A1, VTA1, NUP205, MKLN1, RNF157, PIP5K1B, PPHLN1, ARID1A, COMMD10, SLC25A42, MYO1D, TCTN3, FOXJ3, BAZ2B, FAF1, SMC1A, KHDC1,
ZNF710, SLC25A37, POM121, WDFY2, PHKB, HIBADH, RNPS1, RABL6, CHD1, CEP192, MPC1, CELF1, BAZ1A, TPX2, VPS26C, PPA1, GOLGA4, CEP85L, UNK, MIB1, LIN52, VWA8, MAP4K5, MACF1, MAML2,
DNAJA3, DCAF10, MSN, BBX, PUM3, SRGAP2C, ADGRV1, CENPF, PRKAR2B, RPS15, ELOF1, MIA3, XYLB, VPS13A, MYH9, RUSC2, UFD1, MCU, FKBP5, HECTD4, DYNC1LI2, CDKAL1, RPF2, FBXO17, MTMR2,
SMYD3, GPHN, CHKA, OSBPL3, NOL4L, KRCC1, MBNL1, PUM2, SIL1, NUP58, TNKS, TUBB, DIAPH3, FAM193A, WDR20, RNF217, NOP58, CYB561, NLRP1, CLTCL1, COMMD1, FOXK2, SRSF3, ZDHHC14, TIPRL,
ASPM, NPLOC4, SSH2, RILPL1, COPE, FGF13, ZRANB2, PCDH9, SLC44A5, EVL, TIMP1, RANBP1, WDPCP, ADD1, R3HCC1L, USP47, TOX4, PICALM, KAT6B, DAD1, CENPP, ADGRE2, ANKRD17, GPSM2, RPL5,
RPRD2, KCTD20, UBE2H, CNNM2, PEX26, ALDH1A2, CDC27, JAK2, ST7L, ESRRB, RHOH, NSMCE2, INCENP, RBPJ, ACTN1, KIF2A, SOS1, TMEM120B, LARS1, TGFBRAP1, GALNT2, EPS15, ATXN2, ARPC3, IMMT,
ZC3HC1, EPC1, RFC2, YBX3, PAFAH1B1, NEK7, SRPK1, KHSRP, RHBDD2, CYRIB, SFXN5, EXPH5, ACTR3B, POLE, TRIP11, TRIM27, PDS5A, DDX17, LARS2, DNM2, NOC2L, UBE2I, ASPH, MARCHF3, NFATC3
